Silenced gene: TPMT
Species: Homo sapiens
Database: CM4AI KOLF21J CRISPRi Gene Perturbation Atlas, Harmonizome

Up-regulated genes (193):
ABCA12, ADAM20, AJM1, ALDH3B1, ALKBH6, ALLC, ALPK2, ANKK1, APOBEC1, ARHGAP1, ARHGAP30, ARHGEF9, ARR3, BIRC3, BRINP3, C2CD4B, CABP4, CACNG3, CAPN9, CARD14, CBLN3, CCL3L3, CD69, CDSN, CEACAM20,
CEACAM8, CELF6, CFAP299, CFAP45, CFB, CIMIP2B, CKS1B, COP1, COX6C, COXFA4L3, CRX, CRYBA1, CTAGE4, CYP26B1, DCST1, DCT, DEFB123, DENND2C, DIP2A, DNAAF1, DNASE1L2, EBLN2, ERFL, EVI2B, FAM221B,
FAM9C, FBXO40, FOXS1, FREM2, FXYD3, GBP4, GIMAP4, GNPDA1, GPR34, GPR68, GRIA2, GSG1, GSTA1, H2BC1, H2BW1, HIGD1C, HOXD1, HPGDS, HUS1B, IL12A, INKA1, ITIH6, KCNJ15, KDSR, KLHDC1,
KLK12, KPNA7, LMBRD2, LMO1, LRCOL1, LRRC26, MAB21L2, MACC1, MAP3K19, MEP1A, MISP3, MOSPD2, MUC20, MYEOV, NAA11, NDRG1, NHLRC4, NLRP11, NOG, NT5C1A, NUTM2F, OPN5, OR14K1, OR2A1, OR2A12,
OR52E5, OR5A1, OTUD7A, P2RX1, PABPC1L2A, PAGE4, PDK4, PEAR1, PEBP4, PF4V1, PKD2L1, PLXNA2, PNLIPRP3, PNMA5, POGZ, POMT2, POU3F3, PRB4, PRH2, PRLR, PRR15L, PRSS54, PRSS55, PTGER1, RBBP8NL,
REELD1, REP15, RGS21, RGS8, RIMS2, RNF39, RPL36A, RUNDC3B, SALL2, SAMD7, SCRG1, SDSL, SHE, SLA2, SLC37A2, SLC39A4, SLC51B, SLC6A18, SLC6A2, SLC9C2, SLX1B, SMARCD1, SNED1, SOAT2, SPMIP10,
SPN, SPOCK2, SPRR1B, SRD5A2, SST, ST6GALNAC2, STING1, SULT6B1, SYAP1, TAF1B, TBC1D3B, TDO2, TEX13D, TEX35, TGM3, TLR9, TMEM238L, TMIGD2, TMPRSS11A, TNFRSF14, TNFSF10, TNNI2, TPCN1, TPX2, TRIM74,
TRPV5, TTC16, TTR, UBA7, UBR3, UCN, UGT2B17, UPB1, USP22, USP26, VPS26C, VSTM2L, ZBTB38, ZC2HC1B, ZNF396, ZNF648, ZNF662, ZNF862
